Organism: Mus musculus
Source: Enrichr library RNAseq Automatic GEO Signatures Mouse
Set type: genes differentially expressed between conditions of a GEO RNA-seq study

Up-regulated or higher (250):
Pgam1, Zhx3, Cox6c, Etfb, Trim29, Glul, Sox8, Acsbg1, Sfxn5, Rab10, Nrarp, Cdo1, Rtp1, Klhdc2, Mif, Cox8a, Rftn2, Sox9, Atp5mg, Ddah1, Pou3f3, Gstm5, Rgs20, Ptma, Eva1a,
Rorb, Camk2n1, Gng12, Pdzd11, Aldoc, Gm10053, Cycs, Cry2, Pnrc2, Etv4, Tsc22d3, Atp5f1b, Ppp3ca, Ifrd1, Spry2, Hpcal4, Ugp2, Carhsp1, Eno1, Atp5f1c, Etfa, Atp5pf, Ntmt2, Gstm1, Wbp2, Tmcc1,
Pfn2, Ndrg4, Aldoa, Tagln3, Mpc1, Phpt1, Id2, Mat2a, Sod1, E130114P18Rik, Cox5a, Anapc16, Atp6v1g1, Mras, Ank2, Akirin2, Ca2, Rfx4, Ldhb, Schip1, Mgll, Mrpl41, Vamp2, Eci2, Asrgl1,
Sirt2, Irak2, Dab1, Scp2, Acadl, Papss2, Hopx, Cfap36, Uqcr10, Gm7336, Gabarap, Hdac4, Acot11, Psd2, Arhgef26, S100b, Hsdl2, Dlat, Gnao1, Suclg1, Snapin, Dapp1, Selenow, Gng10, Rab5a,
Lap3, Idh3a, Tubb2b, Ckb, Maob, Mlf2, Lhx2, Nap1l5, Rab6a, Ndrg2, Spred1, Mtpn, Usp51, Snrpn, Dio2, Polr3h, Cs, Qki, Ppp1r1b, Rab9, Hdhd2, Glud1, Dazap2, Atp5f1d, Atp5po,
Mdh2, Uqcrh, Rheb, Rab31, Rab7, Eif1ax, Lix1, Clip3, Atp5mc3, S100a1, H2bc4, Cdip1, Atp6v1e1, Trappc2b, RP23-202K1.1, Chchd10, Abr, Rhou, Fam107a, Gabarapl2, Idh1, Mrps14, Tuba4a, Ptgr2, Prdx6,
Ptms, Csdc2, Phyh, Fabp5, Chchd2, Sat1, Ptp4a1, Gem, Phyhipl, Trim9, 2310022B05Rik, Rab2a, Zfp36l2, Tceal8, Smim3, Etv5, Mt1, Rufy3, Akap19, Slc25a4, Tpi1, Lxn, Gramd2b, Id4, Snap25,
Prdx1, Gcsh, Prex1, Tsc22d4, Svip, Ywhae, Efhd2, 1110004F10Rik, Cox7b, Pdcd10, Plaat3, 4833439L19Rik, Azin1, Mapk10, Rida, Tubb2a, Capza2, Tank, Pole4, Thrsp, Etnppl, Adk, Gabarapl1, Map1lc3b, Dbi,
Nherf1, Gdi1, Cystm1, Nr2e1, Mid1ip1, Cox5b, Cend1, Pdk2, Fam163a, Nim1k, Pmm1, Crot, Bhlhe40, H3f3a, Trappc2, Ahcyl1, Tns3, Cfl1, Aldh1a1, Sdhd, Phgdh, Tprkb, Nudt3, Ctnnd2, Pea15a,
Csrp1, Eif1b, Phactr3, Fmc1, Sdhb, Gpt2, Atp5mj, Atp5pb, Skp1, Cyc1, Idi1, Uqcrfs1, Foxg1, Mt2, Cox4i1, Gapdh, Ddt, Cyb5a, Slc25a5, Psph, Pdk4, Nadk2, Rnf5, Ppp1r3g

Down-regulated or lower (250):
9930111J21Rik2, Abcb1a, Abcc4, Abcg2, Abhd2, Ablim1, Ace2, Acta2, Actn4, Acvrl1, Adcy4, Adgrf5, Afap1l1, Agrn, Ahnak, Akap12, Akap13, Akap9, Ano6, Apcdd1, Aplp2, Apobec3, Apod, App, Arhgap29,
Arpc1b, Atp10a, Atp13a3, Atp1b3, Bcam, Bgn, Bltp1, Bmpr2, Bsg, C130074G19Rik, Calcrl, Cald1, Canx, Cav1, Cd200, Cd2ap, Cd34, Cd47, Cd93, Cdh5, Cdk6, Cep85, Cfh, Cgnl1, Chd9,
Clic5, Clip1, Cnbd2, Cobll1, Col12a1, Col15a1, Colec12, Cp, Cped1, Creb3l2, Cxcl12, Cyyr1, Dcn, Dnajc10, Dock9, Dst, Ebf1, Ece1, Ehd2, Elk4, Eng, Entpd1, Eogt, Epas1, Erg,
Esyt2, Ets1, Fat1, Fbln5, Fgd5, Fli1, Flna, Flnb, Flrt2, Flt1, Fn1, Foxp1, Fry, Fryl, Ftl1, Fyco1, Fzd6, Galnt11, Gata2, Gbp4, Gja4, Gns, Golgb1, Golim4, Grn,
Gxylt1, H2-K1, Heg1, Cpd, Huwe1, Igf1r, Igf2, Igfbp7, Il6st, Ildr2, Iqgap1, Itga1, Itga6, Itgb1, Itih5, Itm2a, Jcad, Lama1, Lama2, Lama4, Lamc1, Lamc3, Lamp2, Ldlrad3, Lrp1,
Lrp6, Lrrc8c, Ltbp4, Ly6c1, Ly6e, Lyz2, Macf1, Man2a2, Map3k20, Me3, Mgp, Miga1, Mpzl1, Mrc1, Msn, mt-Atp6, mt-Co1, mt-Cytb, mt-Nd1, mt-Nd3, mt-Nd4, mt-Nd5, Mtrnr2l7, Myadm, Myh11,
Myh9, Mylk, Myo1b, Myoc, Myof, Ndrg1, Net1, Nhsl2, Nid1, Nin, Nopchap1, Notch2, Nrp1, Osmr, Pcnx1, Pde3a, Pdgfra, Pdgfrb, Peak1, Pecam1, Perp, Phldb2, Plec, Pltp, Plxna2,
Plxnb2, Podxl, Prelp, Prom1, Ptpn14, Ptprb, Tns1, Rasgrp3, Rassf3, Reck, Rgs5, Rnf213, Robo4, RP24-560O24.2, Sel1l, Sema3c, Sema3g, Serinc3, Serping1, Serpinh1, Sgms1, Sgms2, Shroom4, Slc13a4, Slc16a2,
Slc22a8, Slc2a1, Slc30a1, Slc39a10, Slc60a1, Slc6a6, Slc7a11, Slc7a1, Slco1a4, Slco1c1, Smg1, Sned1, Spock2, Sptan1, Sptbn1, St3gal1, Stard9, Stra6, Syne1, Syne2, Synm, Sypl1, Syt15, Tagln, Tagln2,
Tapbp, Tek, Tet2, Tet3, Tgfbr3, Tgm2, Tie1, Timp3, Tm4sf1, Tmem123, Tmem245, Tmtc1, Tpm4, Trp53i11, Uaca, Ubr4, Utrn, Vim, Vps13b, Vtn, Vwa1, Vwf, Xbp1, Zfhx3, Zfp366

Gene list: Endfeetome Astroglial Neurovascular Unit GSE72937 1
Study: GSE72937
